Organism: Homo sapiens
Source: Enrichr library FANTOM6 lncRNA KD DEGs
Set type: genes differentially expressed after knockdown, knockout, mutation or overexpression of the named gene
Resource: https://fantom.gsc.riken.jp/6/

Up-regulated or higher (800):
ABCA3, ABL2, ACADSB, ACBD7, ACER2, ACP5, ACTR3B, ACTRT3, ACVR2B, ACVRL1, ADA, ADAM8, ADAMTS7P4, ADAMTSL4, ADGRE2, ADGRG6, ADGRL4, ADORA1, ADRB2, AFTPH, AIG1, AK3, ALS2CL, ANKDD1A, ANKLE1,
ANKRA2, ANKRD1, ANKRD37, ANKRD46, ANKRD53, ANO7, ANXA3, AP1AR, AP1M2, AP1S3, AP4S1, APAF1, APCDD1L-DT, APOE, AQP11, AQP3, ARG2, ARHGAP27, ARHGAP27P1-BPTFP1-KPNA2P3, ARHGDIB, ARHGEF28, ARK2N, ARL5B, ARTN, ARVCF,
ASAH2B, ASB5, ASF1A, ASPN, ASRGL1, ATAD1, ATF7IP2, ATG16L2, ATOSA, ATOSB, BCAR3, BCL11A, BCL2L1, BCL7A, BEX1, BEX4, BFSP1, BIVM, BIVM-ERCC5, BMP4, BORCS6, BPGM, BRSK1, BRWD1, BSG-AS1,
BTBD10, BTG1, BTG2, BTN3A2, C10orf88, C10orf88B, C12orf75-AS1, C17orf100, C1QTNF2, C2CD2L, C3orf52, C4orf36, C5orf63, C6orf132, CALHM5, CAMK1G, CASP3, CASP7, CASP8, CATSPERG, CAVIN2, CBL, CCDC112, CCDC68, CCDC69,
CCDC85C, CCDC9B, CCNG2, CCR10, CD163L1, CD274, CD2AP, CD40, CDA, CDC14A, CDKN1C, CDKN2B, CDKN2D, CDYL2, CELSR3, CENATAC, CENPV, CEP120, CEP76, CEP97, CFAP251, CFAP95, CFD, CHAC2, CHST2,
CIBAR2, CIDEA, CKAP2, CLASP2, CLDN1, CLDN12, CLDN4, CLDN7, CLDND1, CLMB, CMIP, CMKLR2, CNFN, COQ10A, CORO1A, CPE, CPEB2, CROT, CRYL1, CTH, CUZD1, CXADR, CYFIP2, CYP2S1, DAPK1,
DBNDD1, DBNDD2, DDIT4L, DDN-AS1, DDX3Y, DEPDC7, DGKA, DGKI, DHFR2, DHRS13, DHRS3, DHRS7, DLX2, DNAJB9, DNAJC6, DOCK4, DOCK9, DSP, DTWD2, DTX3, DUBR, DUSP4, DUSP5, DYRK3, E2F5,
E2F7, EAF1, ECE2, ECEL1P2, EDA2R, EEF1A2, EFHD1, EFNA3, EFNA4, EFNB1, EGFL7, EMC2, EML2-AS1, ENC1, ENO2, ENPP4, EOGT, EPHA2, EPHX2, EPHX4, EPOR, EPS8L1, EPS8L2, ERCC6L2-AS1, ERN1,
ESM1, ETV4, ETV7, EVI2A, F12, F2RL1, FABP4, FAHD2B, FAM107A, FAM107B, FAM117A, FAM171A2, FAM216A, FAM221A, FAM24B, FBXO3, FCRLA, FIBCD1, FKBP14, FKBP1B, FLRT2, FLRT2-AS1, FMN1, FRMD3, FURIN,
FXR2, FZD1, FZD4, GADD45A, GALNT3, GATA2, GCA, GCHFR, GCLC, GDAP1, GDPD1, GFAP, GGT1, GGT5, GIPC3, GIPR, GJD3, GLCCI1, GLUD1P3, GNAI1, GNG12-AS1, GPER1, GPN3, GPR132, GPR155,
GPR4, GPR85, GPSM3, GRAMD1B, GRAMD1C, GRP, GSDME, GUSBP1, HACD2, HAGH, HAR1B, HCLS1, HDIP1, HEATR4, HES6, HES7, HIF3A, HK2, HLA-F, HLA-L, HMGA2-AS1, HOXA3, HOXA6, HOXA7, HOXC-AS3,
HOXC4, HRCT1, HSBP1L1, HSPA12A, HSPA4L, HSPB2, HSPB2-C11orf52, HTR1B, ICAM2, IFI30, IFIH1, IGDCC4, IKZF5, IL11, IL15RA, IL17B, IL17RE, IL18, IL21R, IL32, INHBA, INKA2, INKA2-AS1, INPP5J, INSIG2,
INSYN2B, IP6K2, IP6K3, ISL1, JADE3, JMJD1C-AS1, JUP, KCND1, KCNG1, KCNMB4, KCNQ3, KCNS1, KDM7A, KIAA0040, KIF14, KIF17, KISS1, KLHL24, KLHL28, KLHL8, KPNA5, KRT18, KRT7, KRT80, KRT81,
LAMA5, LAMC2, LAPTM5, LGALSL, LINC00174, LINC00189, LINC00243, LINC00665, LINC00886, LINC00968, LINC01088, LINC01291, LINC01619, LINC01679, LINC02104, LINC02432, LINC02615, LINC02762, LINC02985, LINC02987, LINC03040, LIPE, LMTK3, LNCOG, LOC100130111,
LOC101927476, LOC101927727, LOC105374003, LOC105374811, LOC105378305, LOC107984948, LOC124900513, LOC124901151, LOC124902477, LOC124903002, LOC124905013, LOC730101, LOC93622, LRATD2, LRRC2, LRRC61, LRRN3, LTK, LURAP1L, LY6G5C, LYN, LYPD6, LYSMD2, MAFF, MAGEH1,
MANCR, MAOA, MAP2K1, MAP3K7CL, MAP3K9-DT, MAPK11, MAPK13, MAPK8, MARCHF3, MARCHF4, MATCAP2, MCHR1, MCTP1, MDM2, ME2, MED17, MELTF, MEX3B, MGARP, MGAT5B, MICB, MIR137HG, MIR3936HG, MIR4527HG, MISO1,
MLKL, MMP15, MOAP1, MORN4, MT1E, MT1F, MT1L, MTCL3, MTFP1, MXI1, MYEF2, MYOM2, MYRF, NAP1L3, NAP1L5, NARF, NBEAL2, NCEH1, NCR3LG1, NDNF, NDUFA5, NEDD4L, NEFM, NEK2, NETO2,
NEU3, NEURL1, NINJ1, NIPA1, NIPAL1, NMNAT2, NOCT, NOG, NPAS1, NPW, NRP2, NUDT15, NUDT16L2P, OAS3, OBSCN, OCIAD2, OGFRL1, OLFML1, OLMALINC, OLR1, OPA3, OSER1-DT, OTUD6B-AS1, OTULINL, OXSR1,
P2RX5, PAIP2B, PAWR, PBDC1, PDCD6IP-DT, PDE4D, PDHX, PDRG1, PDZD2, PEG3, PELI1, PEX1, PGBD2, PGF, PGM2, PHACTR4, PHF10, PHLDB2, PHLDB3, PHTF2, PIK3CB, PIP5KL1, PIRAT1, PKIA, PKP3,
PLAAT3, PLCXD1, PLCXD2, PLD6, PLEK2, PLEKHA1, PLEKHA3, PLEKHB2, PLEKHG5, PLK2, PLS1, PLXNB1, PMAIP1, PMS2CL, PNMA8A, PNP, POC1B, PODXL, POLR3G, POMC, POU2F1, POU2F2, PPARGC1A, PPFIBP2, PPM1D,
PPM1H, PPM1N, PPME1, PPP1R13L, PPP3CA-DT, PRDM8, PRELP, PRKCQ-AS1, PRKX, PRORSD1P, PROS1, PRR5L, PSG6, PSG8, PSG9, PSORS1C1, PSTK, PSTPIP2, PURA, PVT1, QPCT, RAB3A, RAC2, RAET1E, RAPGEF3,
RASEF, RASIP1, RASSF2, RBKS, RBM24, RBM47, RCCD1, RCOR2, RDH10, RDH5, REC8, RELT, RFK, RHEBL1, RHPN2, RN7SKP11, RN7SL111P, RNF122, RNF13, RNF144B, RNF44, RNFT2, RNU1-1, RNU1-18P, RNU1-27P,
RNU4-1, RNU4-2, RNU7-1, RNVU1-6, ROBO4, RP2, RPAIN, RPEL1, RPL8P5, RPS6KA1, RPS6KA5, RPS6KA6, RRAD, RRM2B, RTN2, RUNDC3A, S100A2, S100A3, S1PR1, SACK1H, SAMD9, SAT1, SBDS, SBDSP1, SEL1L3,
SEMA3B, SEMA3F, SEMA4D, SEMA6D, SENCR, SERP2, SERPINB7, SERPINB8, SERPINB9, SESN1, SFN, SH2D5, SH3BP5L, SH3TC2, SH3TC2-DT, SINHCAF, SLC10A6, SLC16A1, SLC16A14, SLC16A4, SLC19A2, SLC22A5, SLC25A30, SLC25A4, SLC25A45,
SLC2A1-DT, SLC2A11, SLC30A1, SLC31A2, SLC35G2, SLC38A1, SLC45A3, SLC46A3, SLC4A4, SLC6A6, SLC7A7, SLFN12, SNCAIP, SNCG, SNHG20, SNX16, SOX9, SP140, SP4, SPAAR, SPAG1, SPAG4, SPIN2A, SPIN4, SPINT2,
SPR, SPRTN, SRGN, SSTR1, STARD10, STARD8, STEAP1, STING1, STK26, STK4, STOM, STRIP2, STX3, STXBP2, SUGCT, SULF2, SUSD4, SUSD6, SWSAP1, SYBU, SYNGR2, SYNGR3, TACC2, TAF12-DT, TAF4B,
TAGLN3, TAP1, TCEAL1, TDG, TEC, TENT4B, TENT5B, TEP1, TES, TET2, TFAM, TGFB2, TGFB3, THAP10, THSD1, THUMPD2, TIGAR, TLR4, TM4SF1, TMC7, TMEM132A, TMEM154, TMEM184A, TMEM238, TMEM30A-DT,
TMT1A, TNFAIP2, TNFAIP3, TNFRSF10A, TNFRSF10C, TNFRSF10D, TNFSF9, TNNT1, TNRC6C, TP53I3, TP53INP1, TP53INP2, TRIAP1, TRIM5, TRIM55, TRIM6, TRIM6-TRIM34, TRIM61, TRIM7, TSPAN13, TSPAN15, TSSC2, TXNRD2, UGT3A2, ULBP2,
ULK4P3, UNC5B-AS1, UPP1, USP18, USP2, VAMP8, VAT1L, VLDLR, VPS9D1-AS1, VSIG1, WASL-DT, WFDC21P, WNT3, WSCD1, WWC1, WWP1, XDH, YBX3, YOD1, YRDC, YTHDF3-DT, ZBTB39, ZBTB5, ZBTB7B, ZDBF2,
ZDHHC8BP, ZFP92, ZHX2, ZNF10, ZNF114, ZNF121, ZNF138, ZNF185, ZNF195, ZNF20, ZNF200, ZNF225-AS1, ZNF253, ZNF256, ZNF28, ZNF350-AS1, ZNF385A, ZNF418, ZNF420, ZNF425, ZNF433, ZNF433-AS1, ZNF438, ZNF468, ZNF483,
ZNF492, ZNF493, ZNF502, ZNF506, ZNF516-AS1, ZNF528, ZNF528-AS1, ZNF529-AS1, ZNF530, ZNF540, ZNF542P, ZNF552, ZNF560, ZNF567, ZNF569, ZNF56P, ZNF578, ZNF582-DT, ZNF583, ZNF610, ZNF620, ZNF625, ZNF626, ZNF667, ZNF670-ZNF695,
ZNF677, ZNF681, ZNF682, ZNF697, ZNF699, ZNF702P, ZNF708, ZNF711, ZNF726, ZNF737, ZNF738, ZNF774, ZNF780A, ZNF790-AS1, ZNF793, ZNF813, ZNF814, ZNF821, ZNF841, ZNF85, ZNF850, ZNF880, ZNF891, ZSCAN12, ZSWIM4

Down-regulated or lower (986):
AGGF1, CALR, HAGHL, RNF32, CRPPA, ZBTB47, ARID2, RRAS2, FENDRR, GSR, CLDN11, RASGRF2, TRAF3, UACA, SREBF2, SLC38A12, S1PR3, IQSEC1, VEGFA, AVEN, ENDOV, LRRC15, PKD1P6, KLF4, KNL1,
DOCK1, TPST1, PIP4K2A, PTGIS, CWC27, CNOT2, SNX29, GOLGA8A, R3HDM2, MXRA8, ACTL6A, STRADA, LRRC27, PHYH, HMOX2, RYK, COL1A2, ERLIN1, CEBPD, USP25, VASN, SPHKAP, PHC3, SIPA1L1, TAFAZZIN,
ZMAT3, PLAA, ZNF514, GLUD1, CPXM2, LOC105376156, UBE2V1, IL15, FADS2, TREX1, PTGS1, CLEC16A, RARS2, KLF12, FAM149B1, CDC73, WASHC4, ZNF239, LAMA4, SMYD3, NPEPPS, HSPA5, C7orf25, TMEM119, COMMD10,
MAPK7, DMXL1, INTS9, TBC1D7-LOC100130357, MYLK, SSPN, ARMC9, TNFRSF19, FBXL17, SDC2, SNRNP35, KIAA0586, NHLRC2, TBC1D8, RSRP1, PEX11B, GLIPR2, NR2F1-AS1, SERPINH1, ELP4, RHOBTB3, ADGRA3, MED13, ZNF469, INF2,
AKT3, DCLRE1B, CRY2, ZSCAN18, MIR222, GALNT1, CDH2, STX17, RPIA, CALCOCO2, SPON2, ELOVL6, CMSS1, HIPK1, KRABD4, RICTOR, SMPD1, NRP1, PTPRD, THG1L, TXNL4B, SH3RF2, FBXW9, KIF3B, PRPF18,
DACT1, FXYD5, KRTAP1-5, FAM228B, TCTN2, FOXF2, FHL1, NDRG3, OGDH, CDCA7, POGZ, LOC100130207, GPSM1, TENM2, SNX13, SPRED1, SNTB1, STARD13, BICC1, HSPB6, TBX2-AS1, ZNF710, PRIMPOL, LINC00106, DCLRE1A,
SLC39A8, ATL3, CCDC167, DPYSL3, CDH13, CADPS, MAML2, NLGN2, PPP4R2, GLIS2, ARL1, DHX40, RNF150, LRRC8B, ITGA9-AS1, FOXQ1, VMP1, GAL3ST4, EML1, BBS4, ZNF410, NFIL3, CPS1, SLC14A1, CFAP300,
NNMT, SMIM14, PDXDC2P, LSAMP, WDR77, HOXA13, ARSB, FN1, PAK3, MTSS2, SORD, IFT22, CCN3, RIPOR2, STIM1, FAM13B, ENOX2, FLI1, ADM, CCDC6, GIT2, PIERCE1, KLHDC4, MVD, COL1A1,
ROCK1, ADAMTS6, PCDHGA4, ZSCAN23, EGR1, TMEM181, NSUN3, KIF11, SMARCD1, RIN1, HPSE2, SLC1A3, ACVR1, ZNF333, DENND4C, HMCN1, SCD, GUSBP5, ARB2A, TCHP, FAM204A, ACBD4, ARL4C, PARD3B, TCF7,
KIF26B, SCFD2, PDE3B, THBS1, FBXO36, EIPR1, LRRC20, TNFRSF11B, UIMC1, DECR1, FBN1, TBCK, PCNX4, CNN2, DIP2C, TTC39C, CYYR1, ZDHHC21, NPTX1, SACS, BBS5, RAPH1, TIAM2, TUBB2A, EXT2,
LSM2, VPS13D, TASOR2, IARS1, PLXNC1, CENPI, ZMAT2, WNT2B, CAMK2D, SND1, FNDC3B, NPAS3, GASK1B, F3, BAALC, NR2F2, TOR3A, ZNF75D, CCDC85B, HECW1, RPL3P2, SMAD2, CRIM1, RGCC, IER5L,
ZFAT, DSEL, ACAN, BMAL2, SLC9A9, CFAP410, SIPA1L3, MIR574, KCNJ2, TEF, NPTN, RPL10P16, GNAQ, ANO10, PTGFRN, ZHX1-C8orf76, SGIP1, ECE1, CNTLN, ITPK1, NFE2L1, NSL1, C1QTNF1, RING1, HMG20A,
SPOCK1, COL6A3, ENTPD5, ARHGAP1, COSMOC, MORN2, IQCH, MASP1, B9D1, RPGRIP1L, KPNA4, TENT5C, AAGAB, GAS6-DT, TPM1, ITGBL1, MED27, LRCH2, SLC35E3, SLC8A1, MOCOS, SKIC8, PRSS12, TBC1D4, MPDZ,
KIAA0825, MSRB3, BTBD9, WNT2, YTHDC2, SLC25A16, NREP, TTLL5, RCOR3, GTF2A1, ABI3BP, FST, ZNF184, SLC1A4, ZNF852, ZSCAN5A, KMT2C, AK5, AKAP7, NIN, OSBPL9, U2AF1L4, DPP4, PALM2AKAP2, NARS2,
CMC1, CCDC159, HDAC8, CAMK4, ZNF189, FARSA, TIMELESS, MFAP4, TMEM231, RBBP8, TBX2, GRIN2D, ZRSR2, CMYA5, ROR1, FXR1, TBC1D5, SYT1, COL5A3, WWP2, IFT38, IKBKB, FAN1, INPP4B, SIX1,
UBE2W, NR1H3, STC2, SMARCA1, DNAAF4-CCPG1, NSD2, DM1-AS, CBFB, CFLAR, USP35, PAMR1, PTGER3, SLC36A1, GINS3, CENPL, PRIM2, MTND5P11, SAMD5, THBS2, SLC44A1, DYM, TMEM158, SMCHD1, ZNF112, ACKR3,
FSIP1, KIF3C, TRNAU1AP, WFDC1, EXOC4, ARMC2, CAV1, GAS6, PTGER2, ARHGAP22, ATP2B4, CHSY3, RNGTT, DIMT1, PLPP1, ANGPTL2, LGALS3, ACAD10, DPT, MCM6, MAPK1, CRADD, GAS1, MEST, THAP4,
NAB1, LOXL2, NACAD, SLC38A4, INPP5B, TYW3, ANKRD44, FDPS, GADD45B, DYNC2I1, LIN7A, PI4K2B, MPPE1, BBS9, RDX, PITX1, OSBPL11, DNAJC1, APP, PODN, CEP57L1, WIPF1, FLNA, PIR, ARHGAP32,
IGF1R, CAMKK1, TSHZ2, AHCYL2, AZIN2, STXBP5, LDB2, CHD4, TRIOBP, IL1R1, MSH5-SAPCD1, LRRK1, PLA2G4B, BRI3BP, FAM168A, CPZ, GPR68, FOXN3, LMOD1, ME3, TENM3, BBX, DIS3, ZNF512B, UBR5,
MEIS1, LSS, UNK, DONSON, NFIX, RBM28, RNF213, SEMA7A, PRKD1, BHLHE41, SUGT1P3, ZBTB12, ANK2, FBN2, RNASEH2A, EDEM1, ABCC4, CNTN3, ARFIP1, CCDC57, COL6A1, RBPMS, PGD, MIAT, EFEMP1,
IFT54, IGFBP3, KLF10, ANXA11, PIAS1, LAMA3, MTERF2, ROBO1, NCALD, LIMK1, ICE2, ZNF566, CSF1, CLPB, HMGA2, ZYX, TBC1D19, ZNF655, SNX18, DTNB, COL15A1, BCKDHB, TNC, COG1, TRIT1,
MIPEP, TMEM123, LRRN4CL, URM1, TMSB4X, MARCHF7, SRPK2, LPIN1, CDPF1, HIPK2, FBXO25, MKI67, INKA1, IRS2, NUMBL, USP34, SLC35A2, COLEC12, C8orf48, ADCK1, SUSD1, BOD1, KCNAB2, LOC101927480, ZNF300,
CCDC122, DPH6, GNS, PTEN, MAP3K20, MDFIC, RIC1, GOLM2, DGCR8, METAP1D, MACROD2, DUSP18, TGFB1I1, EXD2, STAC, HDAC11, VPS53, BDKRB2, KCNT2, LRRC32, CORO2B, PTX3, PFKFB4, SOCS6, SCMH1,
SLC2A4RG, HEG1, ACE, HMBS, BRI3, EBF1, RSRC1, AP2A2, MAMLD1, ALG14, HUS1, COLGALT1, ADGRB2, AACS, ATF1, DIO2, PREP, PLA2G15, SFT2D2, PARVA, MOSMO, PARP8, DDAH1, TDP1, WDR5B,
TOX, FBXL3, LRRC8D, NAALADL2, LPP, ZNF207, AMIGO2, SERPINE2, ING5, BACE1, TMEM131L, PTPN4, COL27A1, WNT5B, KCNQ5, HTT, ZEB2, PDXDC2P-NPIPB14P, ASXL2, CNKSR3, COPG2, MYO1B, TSPOAP1, GPM6B, RGMA,
EXT1, GREM2, STOML1, MSH5, FAM20C, CLXN, INPP5E, MCU, HS6ST1, SOCS5, SFRP1, RAB40B, TRBC2, ABCC3, ARMC1, SNAPC2, DPCD, PAPOLA, MAD2L2, ITSN1, TCF7L2, FBLN2, SIM1, TMEM201, CXCL12,
NCAM1, PXN-AS1, GAP43, MIR31HG, SGCD, H2BP1, ADCY3, POLD3, DPP4-DT, DNM3, INSIG1, TRIO, CTNNBL1, LRP8, JAK1, PLPP3, THADA, HERPUD2, GRIA1, WNK1, NGF, CSTPP1, CDK20, ERP44, DENND2A,
MOK, RNF24, TIMM9, FAM86EP, TUBB, PHF13, XPO7, RIN3, PHF8, PSMG2, MICAL2, RAD18, LIG1, ACTG1, CDT1, BACC1, CAVIN1, QTMAN, SIK3, PDGFRB, SCYL2, GSKIP, PHGDH, TKT, PHETA2,
DCAF4, CHST11, FBXO30, CSNK2A1, MAN1C1, JDP2, BBS1, COL6A2, ENPP2, SERPINE1, ZFHX3-AS1, ATRX, ATP2B1, SEPTIN7, SNRK, HAPLN3, MXRA5, KAT6B, CLIP3, POLN, RPTOR, PIK3R1, FOXC1, MBNL2, GOT2,
POSTN, NCAM2, CASP8AP2, GPR137C, LPCAT3, MCPH1, SYNJ2, TMEM64, PLXNA3, DNAJB14, ABHD17C, DOK1, MSC-AS1, FAM20A, ZNF16, PRICKLE2, IFT56, LIAT1, AGO3, PCOTH, LYRM4, ELN, ITGB5, JMJD7, GEMIN8,
DIPK1A, TIMP2, DDX51, TGFBI, PDIA5, NFIA, OSR2, PIH1D2, PRSS23, LOXL1, IFT88, NUDT4, JMJD7-PLA2G4B, KHDC1, DET1, COL12A1, DIP2A, TANC1, FIRRM, ASTN2, RTL10, TBL1XR1, DDX60, PITX1-AS1, TAF1,
ADARB1, EIF3L, USP40, MBD5, E2F1, GALNT2, PKIG, CDK16, PAQR4, ZYG11B, KDELR3, GREM1, GNB1L, CDKL1, C1R, USP5, C1orf21, AFF3, RTF2, CABYR, WDR90, N4BP1, PCYT2, PPP2R5E, RANBP3,
SNAI2, VCL, VPS45, ARMH4, FGF13, SLC38A11, TMTC3, KLHL13, TMEM161B-DT, RAI14, RTN3, CACNA2D1, EVA1B, SOCS1, SEC24D, HIBADH, POFUT1, ATP6V1A, BSCL2, MAP4K3, FAM120A, TXNL1, SLC16A7, TMCO4, CCDC91,
MMS19, DAP, NEK1, APPL2, RBMS3, LEMD3, CACUL1, AMPH, AHDC1, NIPBL, LINC01237, PAQR5, ZMYND11, ADAMTSL1, TMEM120B, CCDC102B, CRYBG1, AGPAT4, STARD5, PALLD, MTCL1, EVI5, FER, NNT, MTHFD1L,
PTRH1, IFT81, WASF3, CEP63, ENPP1, SSBP2, KRT10-AS1, NUAK2, PRRX2, PHF3, PRKG1, PEAK1, MAN1A1, MAGED1, DISC1, TEX2, UTRN, GALNT11, THRB, PSD3, ADAMTS3, LARP4B, RNF19A, KIRREL3, PMM1,
MSH6, FHL3, DMTF1, GALK2, RNASEH2B, KIF13B, ELAVL1, INTS7, ATXN10, COPRS, PCDHGA11, PGGHG, FAM43A, ARL13B, NCAPD2, ADAMTS15, SLC7A14, SETX, WASF1, PSMA3-AS1, NAB2, LIMS1, HDAC4, RORA, CLEC3B,
ATF7-NPFF, PPP2R1B, LOC105372522, ENKD1, CLSTN1, CEMIP, GPC6, EGLN1, ERLIN2, IQCE, ARHGEF17, INTS10, SUCLA2, AKAP13, MMAB, MBNL3, ZNF267, ORC2, CEBPB, ZCCHC14, ZFP36, MIR100HG, PCLAF, AP3S1, WDR7,
PDLIM7, BYSL, CENPP, EHD2, ALDH1A1, SAR1B, ITGB8, TSG101, TSHZ3, LIFR, RPL10AP9, SDHAP3, ABHD11, DDX19A, GRIK2, ARID5A, RABEP2, CTIF, ANKMY1, LRIG3, CCNY, CIRBP, IFT172, TGOLN2, ZFP36L1,
TRAPPC9, MAP2, ALG8, HS2ST1, IMMP2L, YIPF2, SPATA6, SNX7, LDAH, FHIP1B, PLCB4, PCMTD1, CTSH, STARD4, MPHOSPH9, TMEM8B, GOLGA8B, CD99L2, SNED1, MGMT, TRPC3, FZD7, CCDC88A, PHKA2, ZFP36L2,
LOXL4, SENP6, DOP1A, ARFGEF1, MED13L, TENT4A, LOC100289473, ZNF608, SNAP25, ADSS2, FTO

Gene list: LINC00862-ASO_G0203721_02-DEGs
